Organism: Homo sapiens
Source: Enrichr library LINCS L1000 Chem Pert
Set type: genes differentially expressed after treatment with a drug or compound
Resource: https://clue.io/

Up-regulated or higher (181):
ARID1A, HEBP1, ITGB3BP, REG1CP, BMP8A, ANKRD10, ERLIN1, CTBP1, BBX, ATP6V1E1, JPT2, ARHGAP33, HSPH1, ANKRD12, ERVMER34-1, OPRM1, CAPZA2, ZNF79, BSPRY, MYRF, NR2E3, DSG2, HLA-B, EPHA7, EN1,
NUP214, HEMK1, DYRK1B, ATP11A, FSCN1, APOOL, HLA-C, GPR22, AKIRIN2-AS1, DICER1, VWA7, P4HA2, DNAI2, CNPY2, RPL31, ZNHIT6, FBXL12, NR2F6, UBQLN2, BAZ2A, MARS1, RBMX, HLTF, CD55, POLD4,
CD44, SYNGR3, ETV2, ASIC2, AP1M2, GLP2R, PKP3, ARHGEF3, RITA1, EDEM3, PRCP, C5, FBXO21, BTG3, ABCA5, RAC2, CTF1, HDC, ADH5, RHOV, HLF, FBL, CCDC25, ATG9A, C11orf71,
KRT31, ZNF783, MELK, CDC14A, DERA, AQP1, DBH, CCDC59, HNF4G, ADRA2A, POLE2, NREP, ACTG1, COX7C, LRRC14, CRKL, DNTTIP2, DDX31, AASS, MOG, CTTN, MAU2, CARMIL1, ITGA5, SQOR,
CDV3, COPZ2, MNAT1, UBE2C, SLC26A1, DAG1, CCDC144A, PRKAG2, NOTCH1, HIGD2A, ITGB5, PTK2B, DYNLT1, ABI2, DENND2D, BATF, ZNF586, TLCD3A, SOX11, PHGDH, GNAT1, P2RY13, SMC1A, TCERG1, PNMA2,
ARHGAP28, CORO1A, CCL25, EIF2B3, CD81, CCDC106, AP2S1, CA12, ZNHIT2, PLS1, TKFC, AAK1, CDHR1, PTCRA, CENPI, DCC, CTBP2, STX1A, ARHGAP35, IFNA2, FPGS, ANK1, AMZ2, CASP6, CTRB2,
IGHM, CASKIN2, ANP32A, AURKA, MPIG6B, BAP1, CLDN7, ERGIC3, IL1RN, GLRX, CDC40, CCHCR1, INTS3, SH3BP5, FAM120A, CREB3L1, MATR3, EPS8L1, KBTBD2, EP300, ATP5MG, MPC2, CEP72, LYRM1, HSP90B1,
AMT, APOE, CA14, NPBWR2, HCG4B, CLN3

Down-regulated or lower (90):
AAMDC, ACOT7, ADAM5, ADM, ANKRD34C, ANO3, AP3S2, ARHGDIB, ASCL1, ATF5, ATP5PD, ATP6V1D, B4GALT7, BBS7, BCAR3, BCKDHB, BEND5, BLVRA, CASP3, CD3E, CD80, CD8B, CDH2, CLIP1, CNOT4,
COL11A1, COPB2, COPS8, CRK, CRYBB1, DAXX, DCAF8, DDR2, DDX47, DEGS1, DLX5, EBP, EFCAB14, EGFR, ERBB2, ERG28, ETF1, EYA2, FGF14, FHL1, FOLH1, GBE1, GK, GPAA1, GRIN1,
GYS1, H2BC5, IGHM, IL1R1, IL6, ITCH, JMJD6, KAZALD1, KAZN, KCNQ1, KLHDC8A, KLHL22, KLHL23, LSR, MAPKAPK2, MIF, MRPL19, MTCL1, NOTCH2, NRIP1, NRSN2, NRTN, NUS1P3, OXCT1, PGM5,
PRAMEF11, PRAMEF12, PSMD10, PSME2, PSPH, PTK2, RECK, RXYLT1, SCARB1, SGF29, SMNDC1, STAT5B, TRPM3, TXNRD1, ZKSCAN4

Gene list: CPC006 LOVO 6H-BRD-K92317137-10.0
